# Capivasertib_A-172

Organism: Homo sapiens
Source: Harmonizome dataset Tahoe Therapeutics Tahoe 100M Perturbation Atlas
Set type: drug perturbation
Association: gene-drug perturbation associations by differential expression of gene following drug perturbation
Measurement: gene expression by RNA-seq

Capivasertib perturbation in A-172 cell line (Tahoe Therapeutics)

Increased expression (100):
PODXL, CDH13, TRIO, SLC39A11, KCNMA1, COL5A1, NAV1, SPARC, EGFR, PBX3, PALM2AKAP2, FSTL1, NAV2, ITGA3, FLNA, SIPA1L3, SEPTIN9, HDAC9, RPS6KA2, PLAT, ADAMTS6, FBXL7, ABL2, EFNA5, MYH9,
NCOR2, PTPN14, MSN, TIMP2, MACF1, DOCK5, MAP1B, ASPH, PRKAG2, AGAP1, CACNA2D3, ANKRD11, ATP2B4, P4HB, DIP2C, CD44, POTEF, TPM3, HIVEP2, KCNQ5, L1CAM, CD59, APP, ITPR3, RHOBTB3,
DGKG, MCL1, HS3ST3A1, MPRIP, SPTAN1, CYTH3, PLEC, ARHGEF10, SHB, HERC4, SMYD3, PRKCE, INTS6, LAMC1, IGFN1, RABGEF1, SRRM2, RASAL2, SMAD3, IGF2BP3, HIVEP3, PIEZO1, AHNAK2, EXT1, LRRFIP1,
SPIRE1, BCL2L1, PLXNA2, LHFPL2, ERBIN, CAPN2, E2F7, ALCAM, PRELID2, ZMIZ1, PITPNC1, XKR6, FAM219A, BACE2, TLE4, ASCC3, PPFIBP1, AGRN, OR51B5, ZNF638, KIAA1549L, FARP1, PFKFB3, SPG7, C1D

Decreased expression (100):
HSPA5, FBN1, TMSB10, VIM, AKAP12, IGFBP3, SOD2, UBC, PTMA, MT2A, COL1A2, SERPINE2, IFIT3, MARCKS, B2M, LOX, COL8A1, ZFP36L1, P4HA1, SERPINE1, P4HA2, DLG1, GARS1, FTL, GAPDH,
IER3, KDM3A, FNDC3B, NAMPT, ERO1A, SCD, MEIS2, IFIH1, DIRAS3, WTAP, MXI1, NT5C2, CALM2, COL3A1, DPYSL3, MAP3K2, STAT1, IFITM3, NAP1L1, ITGB1, CALM1, ARL15, S100A10, ABCA1, SAMD9,
IFITM1, ANXA2, OGA, HLA-E, FTH1, FRMD5, TNFRSF10B, DCBLD2, GNAS, FAM162A, S100A6, SBF2, ADM, IFI16, ELL2, IRF2BP2, LOXL2, PJA2, PSD3, RBM39, MATR3, SLC38A1, MX2, STC1, GPC6,
PDE4D, HILPDA, TAX1BP1, NPEPPS, PNRC1, RSAD2, LMAN1, HSP90B1, PGK1, NFKBIZ, TXNIP, UBE2O, ATP1B1, PIAS1, TPT1, RLF, INSIG2, FNBP1, RPL35A, MT1X, ANKRD10, CLU, RNF145, PRKD1, UGCG
